Organism: Homo sapiens
Source: Harmonizome dataset Tahoe Therapeutics Tahoe 100M Perturbation Atlas
Set type: drug perturbation
Association: gene-drug perturbation associations by differential expression of gene following drug perturbation
Measurement: gene expression by RNA-seq

Increased expression (100):
HSP90AB1, GPRC5A, HSP90B1, NPM1, HSP90AA1, POTEF, HSPA5, ENO1, UBC, PCBP2, SET, HNRNPU, EEF2, GARS1, TOP2A, RTN4, ZNF292, MSN, CENPF, KTN1, HSPA9, DNAJC5, WDR43, PABPC1, GOLGA4,
PRRC2C, NUP58, P4HB, RPS12, PDIA6, SPAG9, SFPQ, MATR3, RPL23, ADAM17, RBM25, UAP1, SMG1, YWHAG, RNF145, ANKRD11, SYNCRIP, CTNNA1, XPO1, CAMTA1, PTBP2, TPM3, EZR, ANXA1, PKM,
SREK1, RSRC2, HNRNPM, TRA2B, SMC4, FXR1, FOSL1, SEPTIN7, DSCAM, RPS2, YWHAE, ERRFI1, GBE1, RPS8, RHOA, CKAP5, PPP2R2A, ATP13A3, PUM2, PNISR, TXNIP, SBF2, NUCKS1, RBM39, EGLN1,
YBX1, WAC, MLLT10, HNRNPA2B1, EEF1A1, KIF5B, EREG, ZFAND3, SRPK2, RPS27A, DYRK1A, EEF1G, HNRNPA1, RAI1, MCL1, YWHAQ, ACBD3, RPL5, PNN, HSPD1, KMT2E, SRSF11, ANP32B, PUM1, SPIRE1

Decreased expression (100):
TP63 CD44 PSD3 SEMA3A SMURF2 RASSF8 RUNX1 IMMP2L NFAT5 RIGI WARS1 SP100 HLA-B ZDHHC14 SCD PARP14 STAT1 RNF213 ZBTB38 EHBP1 DDX60L PLSCR1 SEMA3C IFIH1 ARHGAP5
CMIP CFAP299 CADM2 SRGAP1 ASAP1 VIM GCLM ZC3HAV1 EPHA4 SLC38A2 VCL NPAS2 WWTR1 PDE10A BCAR3 SLC4A7 SERPINB9 DLG1 IFIT2 IL1RAPL1 TMSB10 RAD51B RGS4 PMP22 SDCCAG8
ACTG1 NCEH1 LOC102724023 AHNAK2 RAB27B TFPI TNS3 OSMR HDAC9 DPYD TMSB4X TSC22D1 LPP IFIT3 EGR1 NT5E PNPT1 BICD1 RPL35A ZNFX1 ZMYND8 HPCAL1 TRIM56 INTS6 PHLDB2
PARP4 EIF2AK2 LOC112694756 TGM2 IFI6 SGK1 DNER TPT1 SERPINB1 PRG2 CUBN GNB1 BIRC2 NEK10 AGPAT3 SMYD3 SERPINE1 PTPN12 BMERB1 PHF14 MACF1 GNGT1 BIRC3 MT2A HLCS

Gene list: Procainamide (hydrochloride)_MIA PaCa-2
Procainamide (hydrochloride) perturbation in MIA PaCa-2 cell line (Tahoe Therapeutics)
